Organism: Homo sapiens
Source: KnockTF
Method: differential expression after knockdown or knockout of a transcription factor or cofactor; direction is not given

Most changed genes, in the source's order (500):
ASZ1, PSD3, MPPED2, TPD52, GDNF, MRO, CNTN5, ABCA9, NAV3, SULF1, ESR1, GSTM5, GPHA2, SPP1, OLIG2, ATP6V1G2, DCLK1, PSORS1C1, DNAH12, ZNF471, LIN7A, CNDP1, NLRP3, MUC6, SPMIP6,
PRTG, B3GALT5, CYP4X1, RASGRF1, RAP1GAP2, SORL1, FRMPD2, RYR2, LAMC2, CALCRL, OPRM1, BMPER, CHST5, BNC2, CHST6, NAALADL2, PRDM6, FHOD3, SYCP3, LSP1, KCNMB2, GCNT3, MAP2, NOS1, SAG,
ELAVL4, KCNH6, LOC100130950, OSBPL1A, GARNL3, DTX1, ZNF462, NRG2, ADCY2, SGCB, PLD5, MOG, PCNX2, CTTNBP2, C7, PI15, EPS8, ALOX15, NSG2, SOX7, PKHD1L1, LPAR6, DCC, CEACAM22P, JAG1,
SLC19A3, KLRD1, GPR61, NEURL1B, DTX3, SH2D1A, MEGF11, BMP7, CADPS, TMPRSS6, EVC, GRHL2, DCLK3, A2ML1, PCDH7, ZNF860, ATL1, CHADL, CLDN14, PCDH10, MAEL, ASB5, ARHGEF4, IGFBP3, FLVCR2,
IFI44L, BCL11A, RAX, SLC47A1, CORIN, STEAP2, ZMAT4, AQP2, WBP2NL, ARSI, GCNT1, NWD1, CMKLR1, CNTNAP4, GALNT3, FIBCD1, ACSS3, GPX2, ZFP28, ADAM32, STYXL2, KLF8, B3GAT1, RBP1, HUNK,
AFF3, ADAMTSL1, RGMA, GPC6, DNAH2, SCN7A, TBC1D3C, COL16A1, KIRREL2, RGS18, CCN6, MDFI, CYP24A1, FOLH1, TBX3, NPAS3, FAM180A, PGBD3, NRP2, CLDN2, MS4A14, CGB7, KCNQ5, ATP4A, NBEA,
GZMB, RPPH1, SCARNA13, MSH4, SDK2, LMCD1, CD209, NECAB2, LOX, EDN2, GREB1L, SHROOM2, B3GALT2, KRT9, WNT6, TBX15, PROM2, ACSM2B, SLC6A4, TMIGD2, SEMA3D, GLOD5, ZNF135, PHF21B, MYOT,
CHRFAM7A, SH2D4B, IGSF22, ALDH1A3, IHO1, RTN1, FFAR2, ALPK3, ITK, FLI1, TMEM63C, NRP1, CCN5, TRPV4, PDGFRB, MTUS1, EPB41L4A, DPP6, EPSTI1, DUSP26, GNAT2, SYN2, GPR155, LRTM2, STOX2,
ODAPH, ARHGEF37, LRRC19, SELL, COL25A1, S100A14, SLC35F1, MAJIN, CCDC68, TFAP2C, IGFBP5, C1orf210, LRRN2, LIAT1, ABLIM1, RIPOR2, A2M, SPRR3, ENOX1, KCNC2, DNAJB7, TMEM150C, SHBG, H4C2, JCHAIN,
PKD1L2, SLC16A6, EPHA1, GOLGA6A, IGDCC3, RBM44, ARID3C, NEFL, RAPH1, PDE1A, CRIP3, TMEM42, SNHG28, EYS, ZNF793, ATP1A2, CCND1, CYP46A1, GNLY, CCDC141, ZFP2, AMOTL2, DNAI7, CIMAP1C, LOC100422737,
BCAR4, LOC100132215, CST7, SULT2A1, SLC26A8, SV2C, DSG3, ITGA11, NOVA1, LIX1, PLPPR1, HMGA2, GFRA1, CACNA2D1, GRIK2, JCAD, GSDMA, CDH2, HSF5, CYP8B1, TEDDM1, SBF1P1, PKD1L3, FGF8, FHL1,
CAMK2N2, ULK2, GRIA3, DDC, FAM149A, FCGR3B, GNG4, HTR7, LILRB4, GPM6B, ENAM, CBY2, NPFF, GPR174, TMEM132B, SYT8, FAM151B, OR10K1, UMODL1, ZNF682, EGFLAM, HBB, APP, HHIPL2, SGMS2,
LRP2, SCARNA16, FITM1, PGR, GBP1, CPA4, BHMT, WNT9B, CLMN, GRAMD2A, TMEM151A, KRT222, KNDC1, MRGPRG, POU4F3, SRPX2, PALLD, WDR72, RTKN2, UACA, KRT1, CDH5, PABPN1L, SYS1-DBNDD2, CYP4F2,
KLF7, PSG3, SECTM1, LENEP, SOX8, DLX6, GRAMD1B, ABCC2, SIDT1, GLI2, SEZ6L, LILRB1, CDH6, PLEKHG1, TASL, CPXM2, KCNJ2, KLHL31, ATXN1, HCST, LRRC4, SPATA6, NACAD, SIX3, ADAMTS18,
GABRB2, RSPH10B, NEURL3, ASPG, MMP10, ARNT2, PODN, PRELP, ZNF418, SPON1, ADRA2B, LRRTM1, CDH15, APOC2, GASK1A, SEMA3G, C1QTNF1, HAL, TAS2R3, COLQ, PPAN-P2RY11, ARHGEF10L, ART3, RGS11, CXCR4,
LEFTY1, ETS1, SYNGR4, GPR84, C1QTNF4, RPH3AL, CNTNAP2, CPZ, INSR, BAALC, FAM111B, TMEM229B, LOC100130331, ZFP91-CNTF, AP1M2, GUCA1A, ERMN, SLC38A3, FSIP2, MIR17HG, SMAD9, DUSP6, COL27A1, NGFR, SELENOV,
LHX1, HAP1, LMO3, SLC4A4, ISM2, PHEX, WFDC1, B4GALT6, GJA3, USP6, LGI2, NTNG1, EMB, EVC2, KLHDC7A, ACOT1, CCIN, CHST8, KLRK1, DPEP1, IPCEF1, ZNF385D, DRD2, NPC1L1, FRZB,
TMEM130, GGT6, SULT1A4, CYP3A43, SLA, ABCG1, LGI3, SDR9C7, HOTAIR, TRERF1, VIPR1, CNGA4, GPR156, FOXD4L5, ZIM2, CRP, LRRC2, SORBS3, FBLIM1, LTBP2, JSRP1, NEDD9, NID1, IL24, ALCAM,
BTBD17, TRIM40, SYCN, PCOLCE2, OR1F2P, ZNF382, VGLL3, PTCRA, KRT17, THBS2, SCUBE3, LOC442028, CACNG7, OCLM, SPTBN5, FXYD4, GNA15, AKAP3, MAP1S, CD6, DNAH5, ARHGEF5, DDX43, HSD17B2, MACROH2A2,
SEPTIN3, HRH3, COL20A1, RRN3P2, LILRB5, PRMT8, CUX2, C9, WWC1, LCT, MARK1, SOX9, ACE2, MYCN, HECW2, PARVG, MDGA2, TNFRSF11A, C1QL2, GRIP2, SLC17A4, TRIM55, CHST9, SLC1A7, PRSS12

Perturbed factor: TARDBP (DataSet_02_80)
